NUP62
Homo sapiens, Enrichr library LINCS L1000 CRISPR KO Consensus Sigs

Set type: genes differentially expressed after knockdown, knockout, mutation or overexpression of the named gene
Resource: https://maayanlab.cloud/sigcom-lincs/#/Download

Up-regulated or higher (244):
ABCC3, ABCG2, ABLIM1, ADD2, ADH1B, ADM, ADRB2, AIDA, AK4, AKIRIN1, AMOTL2, AREG, ARHGAP5, ARPP19, ATF1, ATP1A2, AXL, BCL7B, BNIP3L, BRD4, BSPRY, CADM1, CALM3, CAMK2N1, CAST,
CAVIN2, CCDC86, CCND1, CCNF, CD302, CD3D, CD3E, CD44, CD79A, CD99, CDC42, CDK16, CDKN1B, CDKN1C, CDO1, CFD, CGRRF1, CHD1, CHIC2, CHPT1, CKB, CLU, CNBP, COCH, COL11A1,
COL18A1, COL2A1, COL9A3, COMP, CORO1C, CRABP1, CRK, CTSB, CTSF, CYBRD1, CYP4B1, DAAM1, DHRS3, DKK3, DMAC2L, DNAJB2, ECI2, ECM2, EDNRA, EEF1A2, EGFR, EIF3I, ELL2, EMP1, ENO2,
EPCAM, EPHB2, ETS1, EZR, F2R, F2RL1, FADS3, FCMR, FGFR1, FOSL1, FOXF2, FSTL1, GABARAPL1, GAL, GAPDH, GDPD5, GLS, GNB2, GPC4, GPR183, GPRC5A, GREB1, GULP1, GZMK, HEBP2,
HEG1, HILPDA, HMGA1, HOPX, HTRA2, IER3, IFRD1, IGF2BP2, IGFBP2, IL13RA2, ILK, INPP4B, IPO13, IRF7, IRS2, ITGAV, ITGB5, ITPR3, JCHAIN, JMJD1C, KLF10, KLF6, LBH, LCK, LGALS3,
LPL, LRP1, LSP1, LTBP1, MALL, MAPKAPK2, MAST2, MBNL2, MEAF6, MED13L, METRN, MFAP2, MGP, MMP11, MS4A1, MSL2, MT1E, MT1F, MT1G, MT1H, MT1HL1, MXRA5, MXRA8, MYC, NAA50,
NAP1L1, NAP1L4, NCK2, NCKAP1, NEBL, NR4A3, NUDT4, NUSAP1, OAT, OGA, OLFM1, OXSR1, PCNP, PDCD4, PDGFD, PDGFRB, PDHX, PEG10, PHLDA1, PIM1, PIP5K1B, PKIG, PLA2G2A, PLAAT3, PLEK2,
PLSCR4, PON3, PPM1B, PPP2R3C, PRAME, PRKAR2B, PRKCZ, PTCH1, PTX3, PXMP2, RAB11FIP1, RAB31, RANBP9, RAP2A, RBM26, REEP5, RELN, RETREG1, RETREG3, REV3L, RGCC, RGS13, RHOB, RHOH, RIOK3,
RLF, RNF10, RNF11, RPA2, RPIA, RRAGC, RRAS2, RRP12, RUBCNL, SCRN1, SELENOP, SERPINF1, SFRP4, SH3BP4, SIRT1, SIRT3, SLC26A3, SLC2A1, SPINK2, SPON2, SPTBN1, STK24, STRN3, SYBU, TBL1XR1,
TBX3, TCF12, TCL1A, TFPI, TGFBI, TIMP4, TLK1, TM4SF1, TMEM222, TNFRSF12A, TRPA1, TTC39A, TUBB2A, UBB, UCHL1, VAT1, YWHAE, ZEB1, ZNF395

Down-regulated or lower (247):
LIMK2 KLHL9 AQP3 UBE2C CCL18 MCCC2 MLLT11 ALDH1A1 TBC1D31 BUB1 NFASC TSPO KLK11 LY75 MYB MS4A6A SHCBP1 MAL CDC42EP3 HLA-DQA1 NNMT MGAT2 KCNJ15 GAS1 TDO2
DOK5 ST6GALNAC2 MCOLN1 ANO1 DAPK1 GSDMB ZNF318 GPNMB LYST ZWINT RRM2 SLC6A14 KCTD12 GSTA4 CRELD2 GOLT1B CDK1 PDE4DIP CSRP1 SHQ1 CDK5RAP3 CSRP2 RCAN1 TCN1 CLDN10
HLA-DPB1 MAGEF1 CHEK2 SPG21 TJP2 MEIS2 PFKP HADH UBQLN2 APOBEC3B HLA-DRB1 SMARCA2 NUP62 COG2 LILRA2 HSPH1 TIMP1 TNC GLA MLPH MUC16 KIF23 YTHDF1 S100A9 PSCA
CEP55 MCM3 GK CBY1 APOL1 SRGN DPYD MYRF DES BCHE ENTPD6 BMP2 LY96 ANKS1A STC1 TNFRSF11B TRIM29 RANBP6 FKBP14 ANXA10 FPR3 DNAJB1 FANCI HSPA6 YKT6
PUM3 IFI16 CSF2RB ARMCX1 MFSD1 TFEC CYBA FEN1 PARP2 PRRC1 PKP4 CD40 AURKA CYFIP1 MRPS12 AHI1 VCAM1 MMP7 KIT SLC2A10 CDC6 RGL1 SLC38A1 CAPN6 LIPA
POSTN SULF1 COL3A1 CXCL2 C2CD5 COL6A3 CXCL1 INTS3 CD200 PPP1R3C GNE SLPI FHL2 EDEM3 FRY FKBP11 ACD ASPM UPK1B ETNK1 SPAG5 EMX2 SNU13 UBAP2 COMT
CSTF2T TMEM176B ATP10D NAT1 MELK GOLPH3L PDCD6 HSPA1A DRC9 TYW2 SIRPA MAD2L1 FGL2 SERPINA1 PTPRN2 GRB7 FABP6 NRIP1 SGK1 GINS1 RGS4 HLA-DPA1 MAFB NPL CTSZ
KMO PCP4 S100A8 CHI3L1 ADAMTS1 MED1 ATP6V1E1 BLCAP SLC1A1 HCLS1 TMEM147 SPAG6 HMGN3 HMMR CSTA IFIH1 CCL20 IFT27 SYNM HLA-DRA SLC7A7 NAP1L3 PENK SHB SCGB1D2
TNFAIP3 CANT1 SIGLEC15 RRAGA KCNJ16 DEPTOR TSPYL4 FOCAD ACKR3 MAGED1 ASS1 CNN1 GGCT TRIM22 VTCN1 INSIG1 TACSTD2 GABRP KCNN3 BDH2 KIF14 ZNF124 PRUNE2 KIF18B ATXN10
DHRS2 KIF20A DTL CX3CL1 KDELR3 ATR ATXN7L3B PEX11B RTP4 KRT7 CXCL5 QPCT ANXA4 SLC37A4 CPE LTF NDC80 TPK1 CAPN3 PDLIM4 DDX10 CTSS
